Set: BRD-K53669914
Species: Homo sapiens
Database: Harmonizome dataset LINCS L1000 CMAP Chemical Perturbation Consensus Signatures
Set type: small molecule perturbation
Association: gene-small molecule associations by differential expression of gene following small molecule perturbation
Measurement: gene expression by L1000 assay

Increased expression (5):
- ABHD6 (abhydrolase domain containing 6, acylglycerol lipase)
- MC2R (melanocortin 2 receptor)
- PIK3CA (phosphatidylinositol-4,5-bisphosphate 3-kinase catalytic subunit alpha)
- MYBPH (myosin binding protein H)
- CD247 (CD247 molecule)

Decreased expression (5):
GAPDH, BMP6, NOTCH1, RPS5, CCT7
